Organism: Homo sapiens
Source: Harmonizome dataset NIBR DRUG-seq U2OS MoA Box Gene Expression Profiles
Set type: drug perturbation
Association: gene-drug perturbation associations by differential expression of gene following drug perturbation
Measurement: gene expression by RNA-seq

Increased expression (180):
EIF4EBP1, RPS5, RPS18, TIMP1, RPS15, RPL28, PHGDH, PCK2, ATF4, COX4I1, NUPR1, ECI1, SLC1A5, RPL18, BLVRB, RPL18A, RPL32, TRIB3, MRPL13, RPS19, PYCR1, KRT81, DDIT4, SQSTM1, C12orf57,
RPS2, ITM2C, SLC3A2, NOP53, CHAC1, MT2A, RPL13A, RPL36, NT5DC2, GPX4, MZT2B, CST3, RPL8, LGALS1, LY6E, MZT2A, ABHD14B, BLOC1S1, RACK1, SHMT2, RPL15, FAU, BAX, ASS1, CDC20,
HAX1, SAA2, POLR2I, FDXR, VPS28, NDUFB4, IFI27L2, SSR4, KISS1, GDF15, PHPT1, RPL19, SNAPC1, RPS9, S100A6, CDPF1, EEF1D, TRMT112, TXNRD2, SNRPD2, SLC48A1, HMGA1, S100A9, CCND2, GPX1,
RPL3, ETHE1, TRIM16, CUEDC2, PLAC9, DPM3, FKBP9, LCE1C, FAAP20, IFITM2, RPL29, PFN1, GSTP1, RPS27, RPL10A, VGF, KIFC3, C19orf33, RNASEK, IMPDH2, CEBPB, RPL35A, FTL, ITGA3, MPG,
COX5B, TXNRD1, ASNS, BCL2L1, SLC7A11, COX6B1, GRINA, BSG, COX6A1, FES, DNPH1, SLC7A5, RPS7, CSNK2B, SYTL1, GRN, SEPTIN5, SDC4, TSPAN4, FAM43A, UXT, IFITM3, KRT18, ETV4, PHC2,
GNA12, ERCC1, ID1, LTB, TRIM56, EIF1, SPOP, BBC3, EWSR1, SCARA3, JDP2, RPL22L1, PRDX5, RASIP1, NDUFS8, NAXE, SMPDL3B, NAT9, TNNI3, NDUFA3, SLC25A6, SERF2, COX8A, SCAND1, GSDMD,
SHC1, RPSA, RPL37A, TMEM205, RSL1D1, PRAF2, DHRS3, THAP4, TMEM134, PIP4P1, ERGIC3, MAFF, ALKBH7, UBXN1, MICOS13, BCKDHA, CIAO2B, SESN2, RPS15A, AKR1A1, SEC61A1, TMEM255B, LRRC75A, UPP1, RPL41,
SLC1A4, PLCD3, C11orf68, GNG5, NKAP

Decreased expression (189):
REXO2, ACLY, TGFBI, ANXA2, RBM3, MRPL14, TPM1, GLS2, PDLIM1, CALM2, KRT75, PSMD2, ARL4C, CNN1, CNN3, PRDX1, SCD, MTCH1, DNAJB2, PDXK, DPYSL3, COL1A1, HMGCS1, MELK, RRM2,
EDN2, TUBA1B, TPI1, CGB8, FDFT1, KDM1A, EPHB2, MAGED1, HNRNPA2B1, TUBB2A, WNT11, RIPOR2, DHRS2, MSMO1, CPA4, MVP, HSPB1, CALR, CALB2, RASSF4, STEAP3, RAB11FIP4, AP1M2, TAGLN2, CCDC80,
MAB21L4, PFDN1, MARCO, FSTL1, HSP90AB1, GPRC5A, DHCR7, LDHA, NCKAP1, NCALD, ATOX1, HNRNPAB, ARPC3, S100A2, LUC7L, TAC4, ERG28, SRSF2, HDGFL2, CCT2, CTSL, SH3BP5, TFDP1, MARCKSL1, CGB3,
SDF2L1, SH3D19, EIF2S1, PGK1, CCDC3, CBX1, DEF8, PRKAA1, PINK1, FUNDC2, TMSB4X, POP7, FEN1, RRP36, SLC12A7, SRP14, CSE1L, LMCD1, MYL6, XRCC6, RAB3B, ENO1, RPS29, R3HDM1, TXNDC5,
SPARC, THY1, DHCR24, MANF, EIF4E2, KIF3C, DNAJC5, HNRNPD, CDC50A, TUBA4A, KTN1, EBNA1BP2, MAPK1IP1L, MAP3K7CL, AURKA, CCT6A, PSMD3, SLC25A1, BABAM2, GNB1, MMP24, FASN, SFXN1, PTMA, YWHAH,
IGF1R, ZXDB, CDK2AP2, SRSF9, S100A10, EDARADD, SUMO2, ERH, FOXD1, CLU, BIRC5, GALNT2, PCMT1, ZNF28, CORO1C, COPS9, MAGEC1, RAB15, ZRANB1, RAN, GINS4, PPP1CB, L1CAM, MTFMT, UBA3,
SAFB, CENPX, FECH, NCBP2AS2, TPST2, EIF4G2, ANXA5, ANXA7, LRRC42, RAI1, SPAG5, GP6, MYRF, CYCS, FBXO21, RAD21, RBL2, KLHL18, YWHAQ, RHOBTB3, TMEM98, DCBLD1, ELAVL1, GPN2, DCBLD2,
GALNT17, CSDE1, PITPNB, MRPL19, LAP3, LAYN, EIF4A2, TUBA1A, CLDND1, SPSB1, DHX9, CENPM, ARHGAP11A, BCLAF1

Gene list: CB-06-FE89_10uM
Dose=10uM, 9,12-Epoxy-1H-diindolo[1,2,3-fg:3',2',1'-kl]pyrrolo[3,4-i][1,6]benzodiazocine-10-carboxylicacid, 2,3,9,10,11,12-hexahydro-10-hydroxy-9-methyl-1-oxo-, (9S,10R,12R)- (Novartis, 9981344)
Link: https://pubchem.ncbi.nlm.nih.gov/compound/9981344
